Perturbed factor: NR2F2 (DataSet_01_90)
Organism: Homo sapiens
Source: KnockTF
Method: differential expression after knockdown or knockout of a transcription factor or cofactor; direction is not given

Most changed genes, in the source's order (500):
CMPK2, DIRAS3, MX2, RSAD2, MX1, GPC5, IFI44L, PLAC8, IFIT1, IFI6, LHX6, CYTL1, WIPI1, CST4, PLAAT3, ALDH1A1, C1QTNF6, FSTL5, MDK, HPSE, SCG5, IFI44, IFIT3, MARVELD2, SERPINE2,
BST2, EDIL3, IFITM1, TNFRSF21, ISG15, ITGB8, LOX, TMCO1, SAMD9L, TAGLN, CXCL10, SLC7A2, IFIH1, VWCE, RIGI, NLRC3, CYFIP2, ADAMTS1, GPR37, PGM2L1, PRSS3, MYL9, CST2, HMCN1, IRF7,
CXCL11, FBLN5, EFEMP2, SLC39A6, PARP9, ADAMTS18, CXCL6, TGFBR1, SERPINB1, GMFG, RHOQ, GNB4, AK5, DEPDC1, XAF1, ITGB3, LMBR1L, PHF11, PRSS2, RGS17, ENOX1, SAMD9, TP53I3, CTHRC1, CARD16,
IL18BP, OSMR, NID2, LYN, PLEKHO1, IFI35, IFIT5, TMEM158, LINC02915, P3H4, SNX10, LAPTM5, POSTN, IFI27L2, IFIT2, OAS1, FKBP1B, NUAK1, GCKR, SELENOI, DNAJB6, GAL3ST4, CDH11, PTGS1, H2BC17,
EID3, ZNF367, GLIPR1, SLC46A3, PPARA, TMEM200A, IFI27, MCTP1, CXADR, GPX7, CDKN1C, RSPO3, TPBG, JDP2, TMEM45A, SYT11, FBXO33, DHX58, EPSTI1, MEIS3P1, LYPD1, APOL3, IL13RA2, STRADB, TM6SF1,
B3GALT6, AIFM2, CDH13, PCK2, PCSK5, LCOR, CXCR4, VLDLR, MALL, FABP4, NYNRIN, GHR, UBE2G1, DCHS1, SUDS3, LGALS9, FDXR, HTRA3, LAMC1, PPP1R16B, TRIM69, GFPT2, SGCE, CCDC50, YOD1,
ATAD2, GPC1, MICAL1, ARRDC4, HOXD1, ADCY4, LY75, ADM, SP110, CCBE1, MIGA1, DNA2, TMEM87B, LIN7A, SRPX2, NRCAM, TMEM156, STAT2, ANK3, SLC2A10, USP18, CENPM, ART4, KLF5, NDRG4,
DKK3, PNPO, NRARP, FLT1, ADAMTS3, DDX60L, IGFBP7, OGFRL1, NR2F2, TMEM140, SDC4, IGFBP3, EZH2, ALDH1B1, CPOX, TAP1, DTX3L, SERPIND1, SH3D19, ORC6, PRICKLE1, PHTF2, NPEPPS, MND1, NT5E,
SLC30A7, SLC25A1, H2BC9, HOXB4, SYT1, MCM10, H1-10, ITM2A, GABBR2, FBXL7, DCP2, PODXL, TRANK1, CLIP3, TGFB1, LOXL1, CCNE2, PDGFC, FEZ1, KIF2C, SNAPC1, SCN1B, NEIL3, CD44, DYNLT3,
KRT18, BACE1, NCAPG, TCIM, IQGAP2, HMGA2, NOTCH4, SHFL, ID2, TMOD2, FYCO1, ARHGAP20, ANTXR1, POLE2, FAM8A1, RAPGEF4, BNIP3L, NEK4, MAMDC2, ISG20, COL5A1, KIF23, MPP4, P3H1, CNPY4,
NUDT19, SERPINB2, POLD4, CLEC1A, APPL2, CDC7, FERMT3, CDT1, CDH12, PTPRF, ARHGAP11A, SPATA18, FGD4, IL6, ITGA3, ANKRD55, SLC16A4, PDCD1LG2, ANTXR2, SH3BP4, BICD2, SCARNA15, SPOPL, TPP1, NLRC5,
TDRD7, CD274, TRIB2, SIPA1L2, SLC12A2, DTL, QPCT, PLCL1, GPAT3, PSMC3IP, PARP14, POPDC3, BRI3BP, SLC20A2, ATP13A2, EXO1, ORAI3, FAABTP, STC1, TPD52, FST, ADGRF5, CDCA4, CTSZ, HSPA2,
HACD1, NTN4, RCN3, KCNK6, SECTM1, JAM3, LAMA5, GBP1, PIK3CG, RAD54B, TGFB1I1, CCDC9B, ELOVL4, WDR76, CYBRD1, F2RL1, NUF2, CDCA5, ASAH1, CALHM5, LIN9, TMC6, LOC642852, JUNB, FAT1,
TMEM267, STC2, CHAF1B, MOV10, MYO6, DGKA, ABCC3, C1orf21, HTR2B, RAD51AP1, HSDL2, SIDT2, SOAT1, CCRL2, SLC27A3, KIF14, PRRG1, GASK1B, SKP2, PRC1, PRUNE2, CENPK, PMEPA1, ACVRL1, DHFR,
LYSMD2, NLK, MVP, NHLRC3, ATP2B4, RNF19A, SLC5A3, ALDH2, RBM24, CCL5, CD200, CHSY3, SNORA68, BRIP1, WDR45, OAS3, OSBPL1A, MFAP2, PTGS2, GINS3, NALF1, ECHDC2, PCDH10, ABI3BP, GDF15,
MCM3, CDCA3, KHSRP, SEL1L, MLEC, FRMD5, TP53TG1, ATP2A2, CYB5D2, BRIX1, ACAT2, IL15RA, EXT2, CST5, DGAT1, CALHM2, ABCG1, UBE2L6, PLD5, ARRDC3, CXCL1, NDC80, CAMK2D, CLDN12, RRM2B,
BIRC5, MGST2, VCAM1, H2BC12, PLXNA1, ABHD10, MAPRE2, BTG2, TPK1, NAGS, CDKN1A, TTK, PLAC9, MCM2, SLC15A3, SPAG5, FAS, LY6E, MMP2, VRK1, TENT5A, IL6ST, MELK, FOXC1, ZBTB44,
CDCA2, EVI2B, PTTG3P, KPNA5, CHTF18, MATN3, IL4R, C17orf75, OTUD3, MTMR10, PIK3CD, GEN1, ADAM19, SULF1, HS6ST2, CTSO, TRIM14, SLFN5, MFSD6, OSBPL6, NLRX1, DEPDC1B, ZFP36L2, SLC19A2, NCAPD3,
SNX9, RNF149, PLSCR1, FOXA1, KIF20B, AKR1B1, NEMP1, TST, SLC7A7, GBA1LP, PLAT, DUSP23, HRCT1, SLC37A3, LAMB2, TOX2, MYO1E, PMP22, LTBP1, ADA2, CDC45, NFE2L3, SLC40A1, CCNF, TRAPPC6A,
ZDBF2, APPBP2, NEK2, EFNB2, ERCC6L, HIPK3, SPC25, MNS1, ARID3A, HGSNAT, WDFY1, SLC16A5, C5orf34, STING1, HOMER1, TRPC4, PCDHGA4, RFC3, FBXO6, SERPINB9, SPATA6, MSRB2, CRYBG1, H1-0, MGP
